Gene set: NOSIP
Species: Homo sapiens
Database: Harmonizome dataset CM4AI KOLF21J CRISPRi Gene Perturbation Atlas
Description: nitric oxide synthase interacting protein. The protein encoded by this gene may modulate the activity and localization of nitric oxide synthase (endothelial and neuronal) and thus nitric oxide production. Alternative splicing results in multiple transcript variants that encode the same protein. [provided by RefSeq, Aug 2012] (NCBI Entrez Gene Database, 51070)
Set type: gene perturbation
Association: gene-gene perturbation associations by differential expression of gene A following perturbation of gene B
Measurement: gene expression by RNA-seq

Increased expression (235):
TMEM71, PON3, ZNF726, LRRIQ4, WDR64, TAS2R5, GJA9, DPF3, KCNJ4, PPP2CB, FBLN7, FIBIN, PODNL1, SLC34A2, OR52E5, CNTN3, CLIC5, KYNU, S100B, UFSP1, PTGFR, MFAP4, IRF8, IZUMO1, CPN2,
PTGER3, RACK1, ARHGAP20, ASIC3, NXPE1, TEX101, COX4I2, HNF4A, FAM3D, CPLX1, SLC35D3, SLC22A16, LOX, KLF17, ENPP6, AGTR1, UNC13C, NKAPL, TNFSF15, C8orf48, TKTL1, LRRC52, DHH, CMBL, SPINT3,
DEGS2, DCAF4L1, LY86, MYBPHL, RELL2, NXPH3, CARD18, ENTHD1, BSND, CYP2E1, MUC1, KCNRG, EDAR, DNAAF19, ANGPTL8, H1-6, SEPTIN14, ERVW-1, YIPF7, AVPR1B, CAPN9, CATSPERH, FMO2, MLN, MINAR2,
CCDC187, TBC1D3I, ADAMTSL4-AS2, C17orf113, LOC122526780, RHEX, SMIM31, SERTM2, CFAP107, H4C13, TERB1, OR6F1, TMPRSS7, C7, PTCHD3, C7orf57, CREB3L3, PRRT4, TLR8, NPIPB9, UROC1, CBLN3, AKR1D1, PGA3, VCX3A,
NEURL3, CYLC1, SAG, MYEOV, TSPAN8, NDP, CCDC42, CNTN6, FGFBP2, FAM131C, DSG1, GAL3ST2, CT55, CLDN34, THTPA, BTNL2, ETNPPL, CDHR4, JSRP1, WFDC8, RAD21L1, BRDT, LRRC43, RHAG, RERGL,
ZNF534, POTEI, PAGE2B, ZMYND15, CIDEA, MOS, TDRD10, HUS1B, IL36R, AKR7A3, SERPINB2, DDI1, IL25, CXorf58, MB, GOLGA8R, NLRP14, LHX2, LHX9, ATP10B, SNAPC3, MUCL1, RGCC, EMILIN1, VSTM1,
EPHA5, NT5DC4, CTSE, ITGA8, TMPRSS13, DLL4, MNX1, GUCY2D, FGF7, FABP12, TRPV6, SP5, CACNG1, TMC2, RSPH1, VSX1, B3GNT8, S100A3, TDRD9, UBE2W, SLC5A11, AMDHD1, BANF2, ADAM20, ANGPTL3,
ARHGEF15, CDCP2, ST18, PITX3, SLC9C2, ZNF648, SCAND1, EIF2S2, CHRNA3, NUP93, EPN1, CRHR2, LDLRAP1, EIF2S3, RTF1, ARFGAP1, DLEU7, MADD, TMEM268, CDK2AP1, RFC3, ARRB2, HSPA8, LOC390937, RRP1B,
MT1X, TAMM41, WHR1, UBE2T, ARID1B, ENSA, RPL15, FAM13C, SV2B, FGFR4, PPIL1, APLP2, SAMD4A, GSDMB, PIGC, RPL19, GABRB2, SIK2, GAREM2, SALL4, MYDGF, CLSTN2, WDR81, OR3A2, HHAT,
ZNF879, DGKE, BLOC1S1, ADCY5, CERS4, HSP90AB1, SLC4A8, STARD7, ARG2, PPP2R5A

Decreased expression (102):
- SBSPON (somatomedin B and thrombospondin type 1 domain containing)
- CR2 (complement C3d receptor 2)
- SEPTIN4 (septin 4)
- TMEM234 (transmembrane protein 234)
- STAT4 (signal transducer and activator of transcription 4)
- CD200R1L (CD200 receptor 1 like)
- RGS20 (regulator of G protein signaling 20)
- ZXDB (zinc finger X-linked duplicated B)
- DZIP3 (DAZ interacting zinc finger protein 3)
- GOLGA6L10 (golgin A6 family like 10)
- MUC16 (mucin 16, cell surface associated)
- TNRC18 (trinucleotide repeat containing 18)
- XPO1 (exportin 1)
- ZBTB22 (zinc finger and BTB domain containing 22)
- INSYN2B (inhibitory synaptic factor family member 2B)
- MARCHF9 (membrane associated ring-CH-type finger 9)
- FCHSD2 (FCH and double SH3 domains 2)
- ADCK5 (aarF domain containing kinase 5)
- ILDR2 (immunoglobulin like domain containing receptor 2)
- ZNF763 (zinc finger protein 763)
- ZNF343 (zinc finger protein 343)
- STBD1 (starch binding domain 1)
- RUMY1 (regulator of UNG2 and MKLN1 interacting yippee protein 1)
- EOLA1 (endothelium and lymphocyte associated ASCH domain 1)
- TMPRSS11D (transmembrane serine protease 11D)
- PIH1D1 (PIH1 domain containing 1)
- POLR2E (RNA polymerase II, I and III subunit E)
- CLTRN (collectrin, amino acid transport regulator)
- FEZF1 (FEZ family zinc finger 1)
- DLG3 (discs large MAGUK scaffold protein 3)
- NAPSA (napsin A aspartic peptidase)
- GPT (glutamic--pyruvic transaminase)
- NELL1 (neural EGFL like 1)
- PFDN5 (prefoldin subunit 5)
- COL7A1 (collagen type VII alpha 1 chain)
- NLRP10 (NLR family pyrin domain containing 10)
- SLC46A3 (solute carrier family 46 member 3)
- RAI2 (retinoic acid induced 2)
- IL2RB (interleukin 2 receptor subunit beta)
- CYP26A1 (cytochrome P450 family 26 subfamily A member 1)
- TUBA3D (tubulin alpha 3d)
- SP6 (Sp6 transcription factor)
- SLC22A6 (solute carrier family 22 member 6)
- OR51M1 (olfactory receptor family 51 subfamily M member 1)
- GAB3 (GRB2 associated binding protein 3)
- ZDHHC11B (zDHHC palmitoyltransferase 11B (putative))
- CCN5 (cellular communication network factor 5)
- GABRR2 (gamma-aminobutyric acid type A receptor subunit rho2)
- C2CD4C (C2 calcium dependent domain containing 4C)
- RRH (retinal pigment epithelium-derived rhodopsin homolog)
- CHIT1 (chitinase 1)
- CFAP100 (cilia and flagella associated protein 100)
- ABI3 (ABI family member 3)
- GPAT3 (glycerol-3-phosphate acyltransferase 3)
- P2RX7 (purinergic receptor P2X 7)
- RIMOC1 (RAB7A interacting MON1-CCZ1 complex subunit 1)
- NANOS2 (nanos C2HC-type zinc finger 2)
- GALNT9 (polypeptide N-acetylgalactosaminyltransferase 9)
- BATF2 (basic leucine zipper ATF-like transcription factor 2)
- RAD1 (RAD1 checkpoint DNA exonuclease)
- ATP6V0A1 (ATPase H+ transporting V0 subunit a1)
- P3H1 (prolyl 3-hydroxylase 1)
- TCEANC (transcription elongation factor A N-terminal and central domain containing)
- SRRM5 (serine/arginine repetitive matrix 5)
- SLC3A1 (solute carrier family 3 member 1)
- PRPF31 (pre-mRNA processing factor 31)
- NSUN6 (NOP2/Sun RNA methyltransferase 6)
- CGGBP1 (CGG triplet repeat binding protein 1)
- MECP2 (methyl-CpG binding protein 2)
- IL18BP (interleukin 18 binding protein)
- ROR1 (ROR family WNT receptor 1)
- SECISBP2 (SECIS binding protein 2)
- NBEAL2 (neurobeachin like 2)
- HRK (harakiri, BCL2 interacting protein)
- UTP23 (UTP23 small subunit processome component)
- HLTF (helicase like transcription factor)
- ACAD8 (acyl-CoA dehydrogenase family member 8)
- OSBPL1A (oxysterol binding protein like 1A)
- GABARAPL2 (GABA type A receptor associated protein like 2)
- C15orf40 (chromosome 15 open reading frame 40)
- PRKDC (protein kinase, DNA-activated, catalytic subunit)
- ZNF652 (zinc finger protein 652)
- MID2 (midline 2)
- CHRM5 (cholinergic receptor muscarinic 5)
- SFRP1 (secreted frizzled related protein 1)
- SMCHD1 (structural maintenance of chromosomes flexible hinge domain containing 1)
- ERBB2 (erb-b2 receptor tyrosine kinase 2)
- KLHL9 (kelch like family member 9)
- SURF1 (SURF1 cytochrome c oxidase assembly factor)
- MPC2 (mitochondrial pyruvate carrier 2)
- KIF15 (kinesin family member 15)
- GTF3C6 (general transcription factor IIIC subunit 6)
- CLDN11 (claudin 11)
- RTCB (RNA 2',3'-cyclic phosphate and 5'-OH ligase)
- NDUFB10 (NADH:ubiquinone oxidoreductase subunit B10)
- GDPD2 (glycerophosphodiester phosphodiesterase domain containing 2)
- TRIB3 (tribbles pseudokinase 3)
- MAGEL2 (MAGE family member L2)
- SLC61A1 (solute carrier family 61 member 1)
- MAST2 (microtubule associated serine/threonine kinase 2)
- ZDHHC5 (zDHHC palmitoyltransferase 5)
- CDH7 (cadherin 7)
